BRD-K44834268
Homo sapiens, Harmonizome dataset LINCS L1000 CMAP Chemical Perturbation Consensus Signatures

Set type: small molecule perturbation
Association: gene-small molecule associations by differential expression of gene following small molecule perturbation
Measurement: gene expression by L1000 assay

Increased expression (263):
HS2ST1, GAA, ZDHHC17, CRYGB, LIMS1, OR1G1, KCTD9, CCL2, A4GNT, WWOX, PKNOX2, ANGPTL4, PCSK5, YTHDC2, SFRP5, NR1H4, MOB1A, MYO9A, SLC19A3, OPRPN, EFNA1, BLVRA, STEAP1B, TDG, GOSR1,
EXOG, TNXB, MATN2, DENND1B, MMP26, DPY19L1, CD209, WNT11, ACADS, LAMA2, TRIM9, ADAMTS9, FBXW4P1, HPSE2, PHLPP2, SLC30A10, TAAR5, TRIM33, GCC2, NOVA1, AHI1, MAN2B1, OR1E1, MED1, CYP2U1,
ADGRL3, PIM1, TST, SNX29P2, OXSR1, FILIP1L, KCNK10, NR5A2, LTB4R, ITGA9, SNX19, MTR, ABCA8, CRYBB1, ZNF654, LTBP4, GUSB, GFM1, OR11A1, PLAGL1, MAT2A, LRP4, TTC19, SI, RARRES1,
KLK13, TNMD, BPNT1, PHYH, YIPF6, ABL2, CRLF3, CIB2, TDRD1, RBBP7, TMPRSS2, CRYBG3, CD3E, TAF1B, HTR3A, ALOX12B, TPH1, ANGPT2, BCO1, CCDC93, C1QL1, NEUROG3, CCDC47, DDX17, STX2,
KAT2B, INSL5, SLC2A4, CMA1, PDHA2, GPC3, RRP15, ARL14, KIR3DL1, TBK1, TGFBR3, PKD1L1-AS1, IL1R2, RAB3GAP1, ALLC, RAB8A, SLC6A2, PWP1, CCNJL, MYO7B, LILRB5, CLPX, KLHDC8A, EPO, MC5R,
PAFAH1B1, EDN3, GPR15, TNFRSF8, TREML2, NAP1L1, GBA1LP, OR2F2, NEK7, AACS, DMXL1, AATF, ADCY1, CILK1, GUCA2A, GATA4, PSIP1, GDPD3, SDF2, MAP4K5, PRSS16, CNTRL, GAD1, CX3CL1, CNR2,
KIF23, AMHR2, VLDLR, F8, TULP2, USP6NL, PCBD1, PRAME, SMCP, HHLA2, MARK3, GFPT2, DENR, RBM28, DEPDC5, ABCA3, KCNK13, DPP8, SCN9A, ZC3H11A, LRRC36, AQP8, KIF16B, PHF14, EBLN2,
NR5A1, PTHLH, NRBP1, GPR161, PTPRH, FGF20, ZNF14, USP29, POU3F2, TSSK2, ZNF180, MEAF6, PROX1, BBS4, MC2R, SIGLEC6, LSAMP, CEACAM3, SYNE2, SYNRG, BMP15, HELLS, PRDM4, OR3A3, IGF2BP3,
CYLC2, KLK2, B3GALT5, VENTXP1, COQ3, INSL6, SCN1A, COLEC12, TMX4, WBP4, DDX5, NPBWR2, CSNK1E, ADAMTSL4, CLDN17, DAB2, C1GALT1C1, LEPROT, SEZ6L, C1QA, POGLUT1, GOLPH3, PER2, CYP11A1, DEFB4A,
GFOD1, SNCG, GOLGB1, OR10J1, CSHL1, FCF1, CRAT, INTS14, ADAM29, LEP, XPNPEP2, GPR132, BRME1, ALDOC, C17orf75, RDH5, DKC1, HILPDA, FAM13B, ANXA9, SOX18, TUG1, CDON, EIF4A3, ASTN1,
CDH9, OPN1SW, ADAM23, GCKR, TEX13A, ADRA2A, SLC9A2, ZNF573, PTBP2, TMED5, TNFRSF4, NCALD, IFT57

Decreased expression (247):
CBR1 HSP90B2P ITGB5 STK25 PPID NCAPD2 RFC2 STK16 RUVBL2 ICAM3 KIT ESRP2 TUBA4A FTL TMEM209 LPAR3 MRPL44 C8orf44 NOC2L STX1A TFAP2A THAP4 TALDO1 EIF3I RRAGA
ANAPC15 RIC8A IFIT3 CHRNB1 IRF6 TBC1D1 CAPN1 CRLF1 NUP62 HOXC10 CCNB1IP1 BCS1L PERP SEMA3F UCHL1 ETS2 AKR1B1 FBXL18 XAF1 GM2A DDN RSL1D1 ALDH1L1 CTNNBIP1 ISG20L2
TRMT112 SERPINE2 EI24 FAT2 ASMTL FTH1 SAC3D1 RIPK4 RIMBP2 DCAKD QDPR ARPC1A JCAD ASB6 MCF2L ZFTRAF1 NOP10 FEV ADGRE3 LILRA3 PHACTR1 POLR2L RUNX2 TUBA4B FBXL2
ALKBH4 GNB1 DNAAF5 PPP1R7 RAB3D IFNB1 HHIPL2 NDUFA10 UBAC1 PIK3R1 PLPBP APOM CD207 PIGQ ADCY8 PDE4DIP RTF2 ATF7IP GATA2 MEF2C MALT1 KLHL21 LRRC47 HSPA1A COPS8
AMBRA1 MINDY2 SLC29A2 UCP3 COPS7B ADARB1 S100A14 LHFPL6 GTF2IRD1 RBKS CSNK1A1 CDKN2B CCDC30 NDUFA3 ZNRD2 IFIT2 CCDC85B VPS51 COPS2 ATG7 FAM117A NDUFS7 SNRPD2 ADCY9 NCF1C
CYP27A1 MED6 RSAD2 SMAD7 ACTN1 MACROD1 ELOB CCDC6 SSR3 IFNA6 CEP104 PKD1 CDK6 FKBP1B DNAH7 MIR600HG FTCD GMDS MMP13 RBM4B BANF1 DCX GSTP1 CNKSR1 LRRC14
DVL1 PTMA PAX8 LY86 POMGNT1 HLA-A KIAA0930 CDC6 ABCB6 EYA1 CAMK2B LRRC15 SELENOW MYO1B STYXL1 CYB5R1 ZNF710 CD1D BCL11A CLDN10 SIX5 ALDH3A2 MYH6 F2R HIKESHI
CHST15 FCN1 PPP1R14B SLC3A2 NTAN1 TSPAN12 HPCAL4 POLE3 H6PD CAPN10 DSP LIAS MYOZ1 TCF4 TIMP3 GUK1 CLCA2 GYS1 PAQR4 CHMP2A ZNF250 SAMD9 IFIT1 RBM48 HRAS
PRRG4 CD48 DGKD HDLBP IFI30 P2RY10 PPP3R1 CDKL2 THY1 MTAP ALPK3 OAS2 SLC9D1 AIF1 GDF2 HLA-E RECQL4 RRAGD THOP1 BRD3 ITGBL1 TRIM16 RAD9A CYP2R1 NQO1
DKK3 GFI1B GAMT S100A9 ATP5MG LLGL1 N4BP3 INTS11 GTF2I BLCAP CEACAM6 LONRF3 SYMPK SLC41A3 OBSL1 CABYR GPX1 DUSP26 CASP1 ART1 NQO2 DGKZ
